Stat5Bn642H Driver T-Cell Neoplasia GSE93847 1
Mus musculus, Enrichr library RNAseq Automatic GEO Signatures Mouse

Study: GSE93847
Set type: genes differentially expressed between conditions of a GEO RNA-seq study

Up-regulated or higher (250):
1700001O22Rik, 1700025G04Rik, A630095N17Rik, Abcb1a, Abhd14a, Acacb, Ahnak, AIM1, Aldh5a1, Amz1, Ankdd1b, Ankrd29, Apobec2, Aqp9, Armc2, Atp5mc2, Atxn1, Bacc1, Bbs9, BC021614, BC025920, BC030499, Bcl2, Bend6, Bex3,
Bmpr1a, Bsn, Ccdc17, Ccdc180, Ccl5, Ccr2, Ccr5, Cdk2ap1rt, Cnrip1, Crybg3, Ctla2a, Cxcr3, Dclre1a, Dctd, Dgkh, Dlg5, Dmrta1, Dnaja4, Dock5, Dock9, Drc1, Dsg2, Dtx3, Dusp5, Dyrk4,
E030030I06Rik, Eif1ad19, Emd, Enpp5, Entpd1, Eomes, Errfi1, Etfbkmt, F2r, F2rl2, Fasl, Fcgrt, Fhl2, Gab3, Gapdh-ps14, Garin3, Gas7, Gbp11, Gcm2, Ggnbp1, Glo1-ps, Gm10136, Gm10293, Gm13379, Gm13870,
Gm14138, Gm14150, Gm15429, Gm16470, Gm16581, Gm20660, GM21967, Gm29808, Gm5124, Gm5160, Gm5874, Gm5898, Gm6916, Gm7191, Gm7331, Gm8109, Gm9174, Gm9794, Gm9800, Gm9920, Gpr15, Gpr160, Grina, Gsto1, Gvin-ps2,
Gzmb, Gzmm, Heatr9, Hopx, Hoxb4, Ifitm10, Ifngr1, Igha, Il10rb, Il15ra, Il18r1, Il18rap, Il2rb, Itgb3, Kctd15, Klra10, Klra13-ps, Klra3, Klra6, Klra8, Klra9, Klrc1, Klre1, Klri1, Lair1,
Lancl3, Lilrb4b, Lpin1, Ly6c2, Marchf3, Mettl1, Mettl25b, Mettl27, Ms4a4c, Mtmr7, Myl6b, Myo1f, Myo3b, Myo6, N4bp1, Nacc2, Naip2, Ndufb10, Neb, Nek4, Nipa1, Nmnat2, Nmrk1, Nr1h2, Nradd,
Nutf2-ps1, Osbpl3, Pak6, Pald1, Pcgf2, Pde2a, Pdlim4, Pear1, Phf11, Phf11a, Phf11d, Pi15, Pim2, Pkd1l3, Plac8, Plek, Plekha5, Plekha8, Pls1, Pm20d1, Pogk, Pou6f1, Ppic, Ppm1j, Pros1,
Proz, Prss12, Ptpn13, Rab11fip3, Rasgrf2, Rcn1, Rcbtb2, Ripk2, Rnf32, RP23-41B18.5, RP23-74O12.6, RP24-447D19.4, Rpl15-ps3, Rpl6l, Rps15a-ps7, Rps23-ps1, Rps27a-ps2, Rps4l, Rtl8c, Ryk, S100a6, Samd3, Scart1, Scart2, Septin8,
Sh3bp5, Slc16a2, Slc17a9, Slc22a17, Slc25a45, Slc28a2b, Slc39a4, Slc4a4, Slc52a3, Slc75a1, Smpdl3b, Snrpn, Snx10, Soat2, Sox11, St3gal6, Stc2, Supv3l1, Tafa3, Tbkbp1, Tbx21, Teddm3, Tefm, Thrb, Thtpa,
Tlr1, Tm6sf2, Tmem37, Tmem63b, Tnfrsf23, Tnfsf8, Tom1l2, Tpbgl, Trim30c, Triml1, Tshz3, Tspan31, Txn2, Ubxn1, Unc5cl, Usb1, Vmp1, Yes1, Ypel1, Zcchc18, Zcrb1, Zdhhc12, Zfhx2, Zfp296, Zfp773

Down-regulated or lower (250):
2310057J18Rik, 2510009E07Rik, A730015C16Rik, Abca1, Abhd15, AC125149.1, Adgre1, Adgre4, Akap12, Akap19, Arl6, Asns, Atg14, Atl1, AW822252, Bank1, Baz2b, Bcl11a, Bcl6, Bend5, Bglap3, Bhlhe41, Blk, Blnk, Bpifa2,
Bpifb2, Bpifb3, Brdt, Btbd8, Btk, C3, Cabyr, Cacna1i, Capn5, Cbr2, Cd180, Cd19, Cd22, Cd24a, Cd300ld3, Cd300ld5, Cd59a, Cd74, Cd79a, Cd79b, Cd86, Cds1, Chn2, Ciita, Cldn10,
Cnn3, Col27a1, Cpne1, Cxxc5, Cybb, Dab2, Dclk2, Cr2, Dennd5b, Drc12, Drc8, Dusp16, Dusp2, Dusp4, Ebf1, Ehd2, Eif3s6-ps4, Eng, Enox2, Eps8, Ets2, Fads2, Fam169a, Fcer2a, Fcmr,
Fmnl3, Frat1, Frmd4b, Ggh, Gm10323, Gm12787, Gm13422, Gm14279, Gm15280, Gm15515, Gm15542, Gm15793, Gm2237, Gm2546, Gm29094, Gm4482, Gm4956, Gm6433, Gm8337, Gm8343, Gm9354, Gpatch1, Gpatch3, Gsn, Gstm1,
H2-Aa, H2-Ab1, H2-DMb2, H2-Eb1, Hba-a1, Hba-a2, Hbb-bs, Hic2, Icosl, Ier5, Iffo2, Ifi44, Ifit1, Ifit3, Ighd, Igkc, Igkv1-110, Igkv12-46, Igkv19-93, Igkv3-2, Igkv5-43, Igkv9-120, Iglc1, Iglc2, Iglc3,
Il17rb, Il22ra2, Irf8, Itgae, Jarid2, Kif23, Kmo, Kynu, Lag3, Lamc1, Lifr, Lmo2, Lpo, Lrrk2, Ly6d, Ly86, Lyn, Mafb, Marchf1, Marchf9, Mc1r, Mcc, Mcu, Mef2c, Ms4a1,
Mtss1, Myo1e, Ncf2, Ndrg1, Ngp, Nhsl3, Nid1, Npffr1, Nrn1, Nrp1, Olfml3, Otud1, Pcdhgc3, Pde4a, Pde6a, Pik3c2b, Pkig, Plagl1, Plcg2, Plekhg1, Plet1, Plpp2, Pmepa1, Pnpla8, Ppp1r3b,
Prickle1, Prkar2b, Prune2, Rasgrp3, Rassf3, Rbm47, Renbp, Rin2, Rnase6, Rnf135, Zfp36, Rnf149, Rpl17-ps9, S100a8, S100a9, Sall2, Scd1, Selenbp1, Serinc5, Siglecg, Siglech, Sik1, Slc27a6, Lat2, Smagp,
Smim13, Sox4, Spaca9, Spred1, Spring1, Spry2, Ssx2ip, St8sia6, Stox2, Strbp, Sult1a1, Swap70, Syk, Sypl1, Taf7, Tcstv6a, Timd4, Tmem108, Tmem164, Tmsb15b1, Tnfrsf13c, Tnfsf13b, Trat1, Trav7d-6, Trav9-1,
Trib1, Trim2, Trim7, Tsc22d1, Tspan2, Tspan6, Tspan9, Ubl3, Upb1, Usp6nl, Vangl2, Xkrx, Zbtb46, Zcchc24, Zfp157, Zfp35, Zfp426, Zfp456, Zfp53, Zfp54, Zfp608, Zfp763, Zfp85, Zfp850, Zfp968
